GPR148 knockdown 96h MCF7
Homo sapiens, Enrichr library L1000 Kinase and GPCR Perturbations

Set type: genes differentially expressed after knockdown, knockout, mutation or overexpression of the named gene
Resource: https://clue.io/

Up-regulated or higher (300):
LRRC37A3, ACBD4, SH3PXD2A, BTG2, SLC4A5, INTS3, NSUN7, DNAH7, ZNF335, VILL, FN3K, SMARCA4, POMC, SLC6A7, ZNF550, APOL2, DDX51, KLF17P1, PRKG2, ABCC9, PHYHIP, CCDC82, ENC1, SLC66A3, SLC2A11,
CFAP46, TGM5, MYO1A, YTHDF1, AGAP2, CASC3, KIAA1549L, FAM106A, WDR73, PYGO1, MIR600HG, PELO, HRH1, POLR2C, GORASP2, MAGEB2, FAM182A, ERCC5, RWDD1, GPATCH8, NPC1, KRIT1, SLC13A3, GSS, CDC14A,
FAM50B, PUS1, MYH14, ANXA2P3, SEC14L5, CLEC7A, NXF2, FAM86B1, ADRB1, PSMB8, SNRPB2, TMPRSS5, HSPA12A, SMAD9, SPART, FCGR1BP, TFAM, CCDC177, UBC, PLEKHF1, SLTM, DHX29, RBM7, ZC3H3, ACOX3,
C2CD2L, PKDREJ, ARFGAP3, PPAN, OR1F2P, LOC157562, ICAM3, RPS27L, DAB1, LAMP5, MYOM2, TRPC4, PRX, SYNGR4, CXCL5, PARP3, MBTPS1, ZNF451, GTPBP1, HLA-F-AS1, ADCY9, SNCG, ZNF263, POU3F2, EFNA2,
TRPC5, OGFOD2, RPL27, HIGD1B, TRIM2, ZFHX2, DCAF4, GNA14, CYRIB, NSUN5P2, SNORA21, ARL1, NDUFA2, ORC5, TOGARAM1, WFS1, ANKS1A, LGALS8, COX7A2, TRAPPC2L, PTCD2, RXFP3, CEACAM5, ANGEL2, PDZRN3,
SEC22A, TRMU, REG1A, SMG6, EGF, YARS2, ESPN, RAB13, SEMA6D, HOXD10, CBX6, KANSL3, RWDD2A, SCNM1, NUCB2, RAE1, RPS15, TMEM59L, ZNF629, MRPL49, SETDB1, NCOR2, ATF5, VPS50, KRT13,
ADAMTS1, RAB6A, ZNF324B, LSM7, C1orf116, SLCO2B1, MRPS15, KCNQ3, LOC100287483, RAB14, DYRK1B, PPP6C, CACNA2D3, ERP29, ABCC5, SLC6A11, HTR1A, STK39, CCDC57, LINC03124, ENY2, SPAG11A, VSX1, HMGA1, ZNF672,
TTC1, STAM2, GMFG, GJC2, KCNK7, FSTL4, ODC1, MYO7A, LENEP, SCARB1, DDR2, ADRB3, CALML4, TPM4, DHX32, TTC27, FEV, PCYT2, PEX11A, AVPR2, SLC4A1AP, GOLGA6A, TSPAN12, IL2, SNAPC5,
FOLH1, EPCIP, CCDC30, SYCE1L, CARMIL1, LMAN2, POM121L2, FFAR2, BLK, SYT12, CLCNKB, TLX3, PTPRO, ZNF408, TNR, DTX3, LOC100506469, IFNA21, CAST, SLC12A3, ATXN7L1, BIRC7, ZNF528, ZNF816, TNFAIP2,
NPHP4, DNAH3, SPATA20, IQSEC1, CIDEB, AAGAB, RHO, SLC6A6, MACF1, NOC4L, JPH3, ADRA2C, C14ORF56, GOSR2, PTCH2, ZSCAN12, ERCC2, ASTE1, RAB11FIP3, RPL7, VIP, CCT8, RC3H2, OPRD1, TSSC4,
ARHGEF17, CIDEA, PODNL1, CFAP410, AQP5, GPD1, BRF1, CTSD, PPIA, FRAS1, RBKS, CCDC22, BNIP3, STXBP1, SLC11A1, OR12D3, KLHDC3, IFT122, SIL1, PDHX, RAD51B, FKBP14, ROM1, SPON2, TPSD1,
OR11A1, PCDHGA8, NOL9, TCFL5, MZF1, ESR2, LIAS, PPM1B, HS3ST3B1, HTN1, DBP, MYEF2, FCGR2C, LINC00472, CNR1, NCBP2, CLPX, CST8, REPS1, CA5BP1, PAX8, HOXC13, KRT33A, CCPG1, PNKP

Down-regulated or lower (300):
A1CF, ACAP2, ACOXL, ACSL6, ADAM15, ADAM19, ADAR, ADGB, ADM2, ADRA1B, AGBL3, AHR, ALDH8A1, ALOX15, ANAPC1, ANKEF1, ANKLE2, ANKRD2, ANKRD36BP2, ANKRD40CL, APBB2, ASCL2, ATP11A, ATP1B4, ATXN7L3B,
BMP15, BTBD8, BZW2, C13ORF41, C8orf44, C9orf40, CACNA1E, CACNG4, CAPZB, CBLL1, CCDC121, CCDC144A, CCDC88C, CCN6, CD244, CD40LG, CD5L, CD80, CDC25A, CDH20, CDH9, CDY1, CELF3, CFAP43, CFAP68,
CHRNA5, CHRNB3, CLCA3P, CPNE7, CSN1S1, CUL5, CUX2, CYLC1, CYLC2, CYP2F1, CYP3A43, DEDD, DELEC1, DIAPH3, DKFZP434C153, DNAH2, DNAJC13, DPPA4, DSC1, DUOX1, DUSP21, DUSP3, ECD, EHMT1, EIF2AK2,
EPB41, EREG, EXOSC7, FAM13C, FAM90A1, FANCA, FBXW10B, FCN2, FGF5, FH, FOSL1, FRMD4B, FTSJ1, FZD5, G3BP2, GABRG3, GAPDH, GFOD2, GIT1, GP5, GPR50, GPX5, GRID2, GRIK4, GRM7,
H2BC12, H2BC17, H4C6, H6PD, HAUS4, HBEGF, HDAC5, HDGF, HMG20B, HNRNPA3P1, IFNA5, IFNA8, IGHG1, IL17A, INSR, ITGB1, JAK3, JPT2, KALRN, KAT8, KCND2, KCNV2, KLHDC4, KLHL22, KLRC4,
KNL1, KPLCE, KPNA1, KTN1, LAMB4, LCE2B, LDHAL6B, LILRA1, LINC00574, LINC00837, LOC100127886, LOC100131298, LOC57399, LRP2BP, LZTR1, MAFF, MAPK1IP1L, MAPK6, MAST2, MBD3, MBL2, MCM6, MED20, MFN2, MGAT4C,
MGC4859, MIA2, MIS18A, MORC1, MPHOSPH6, MPPED1, MPV17, MS4A5, MTMR10, MVB12B, MYC, MYCT1, MYH1, MYO16, MYOZ2, NAG18, NPHP1, NPY2R, NRDE2, OCM2, OCRL, OPRM1, OR2J3, OR5I1, PAQR5,
PATJ, PAXBP1, PBOV1, PDCD1LG2, PDE6C, PDIA2, PDPK1, PDX1, PHLDA1, PI4KA, PITPNB, PLCH1, PLK1, PLK3, POMT2, PPEF2, PPIAL4A, PPP1R3A, PPP2R5E, PPY2P, PRDM10, PREX2, PSMB6, PSMC2, PSME2,
PSME4, PSTPIP2, PTENP1, PTPN21, RAB9BP1, RAD23A, RAD54L2, RARS2, RASGRP3, RASL10A, RAX, RBPJ, RGS17, RHCE, RIPPLY3, RNF123, RNF220, ROCK2, RPL34, RPLP1, RPN1, RPP25, RPS6KA6, RRAS2, SCN4A,
SEMA4F, SEZ6L, SGCB, SHH, SIGLEC8, SIRT4, SKIC2, SLC10A1, SLC19A4P, SLC25A31, SLC26A6, SLC31A1, SLC4A10, SMG7-AS1, SNRPF, SNTA1, SOX30, SPDL1, SPO11, SRD5A3, SREBF2, SULT2B1, SYN2, SYT13, TACR1,
TAF2, TAF4, TAS2R7, TEDAR, TEF, TESPA1, TEX12, TGFA, THNSL1, TIA1, TIGD6, TLL1, TM4SF5, TMEM109, TMEM156, TMEM50A, TRIM46, TRMT44, TRPM1, TSKS, TSSK1B, TTTY2, TUBA3C, UBAP2L, UBE2D2,
UBE2L3, UGP2, UPK1A, UTF1, VN1R1, WBP11, YIF1B, ZBTB14, ZBTB18, ZBTB33, ZBTB7C, ZDHHC3, ZFP2, ZNF219, ZNF234, ZNF248, ZNF254, ZNF281, ZNF385D, ZNF41, ZNF574, ZNF674, ZNF780B, ZNF80, ZPR1P1
